AQR
Homo sapiens, CM4AI KOLF21J CRISPRi Gene Perturbation Atlas, Harmonizome

Up-regulated genes (463):
TGFB1I1, ING4, CFL1, FGF11, ZBTB34, ISG20, PHLDB3, KANK4, ZNF318, SMYD5, EBF4, TOR1B, IGSF23, MYOM1, CREM, H2AC20, COL8A1, NBPF20, DEPDC4, METTL27, CATSPERG, MAP1LC3B, CLPSL2, BMP8A, DDR2,
SLC5A11, RNF166, NAT9, SEC11C, TMEM154, ZNF668, PRMT8, ZBTB25, GRAMD4, MMP2, ARID4A, ZNF597, POU3F4, UFSP2, CAPN13, GMNC, LOC124903233, ARHGEF28, RNF31, TCF15, RDH14, BCL2L12, SLCO6A1, TEX22, PYCR2,
MPC1, XG, TRIM3, CA2, METRN, ACTG2, HAPLN4, H4C16, DCTN3, PRRG3, ZNF835, CDCP2, TMEM269, FAM20B, KREMEN1, IQCN, ZSWIM3, SCYL1, S100A6, TBC1D10A, H2BC4, ENTPD6, FIZ1, SSH1, CDIN1,
NDUFAF7, INKA2, LPIN1, F11R, TOMM40L, STUM, TRPT1, HES1, ANKRD23, MAGEL2, RBP7, INTS6L, DNAH2, PISD, H2AC12, MEX3B, TUBA4B, FRMD8, LRRC20, MTSS1, IL4R, GLYCTK, C5orf58, OGFOD3, NRN1L,
IQSEC2, ADCK5, MST1R, TAC4, ZNF266, TMEM200A, GLIS1, TLCD2, GFY, RRP8, BTG3, ZNF268, WDR73, FBXL22, KCTD12, KATNB1, NTNG1, BDKRB2, HSF2BP, CHRM4, COLQ, INPPL1, ZNF768, DNASE2, RAB27A,
ZNF517, MYLK3, CELF4, NRSN1, ADAM2, SPAG17, ZBTB4, RAB24, ALDH1L2, PLSCR2, CGREF1, MANSC1, STK11IP, UBE2R2, PRMT7, IRAK2, MUC4, POU2AF3, CABYR, C8orf34, E2F6, WDSUB1, SATL1, SLCO2A1, P2RX4,
DPH1, KIDINS220, TXNDC16, PCDHA5, DHX38, GDAP1L1, ARSA, KCNK3, KLF16, NUDT17, ANKRA2, ZSCAN1, TGFBI, CEBPA, RFC1, ANKLE1, ARHGAP9, NUP214, CACNA2D4, NKPD1, PHETA1, CPNE9, MLLT1, C1QTNF12, SF3B6,
FTCD, POGLUT3, SPIN4, PIK3R5, PGAP4, GPRC5D, INTS5, MFSD2A, BSPRY, TACR1, SLC36A2, PCSK1, H2BC18, TMOD2, SKIC2, TOR2A, MT1X, NIPAL3, WDR31, TMC5, CCL28, GCNT4, SLC9A6, NHLRC3, PSTPIP2,
PRXL2C, RTP1, ZNF273, HLA-DQB1, CAPS2, LEFTY1, TSPAN3, PYROXD1, NEDD9, ZNF883, CILK1, ADAM15, ALDH5A1, EFEMP2, IPO4, CD247, CREB1, ORMDL2, ARRDC4, WDR91, SPEG, SETD9, SLC9A9, KCNE1, MARCHF11,
PSMD7, CCND3, EVI5L, FAM133A, RNASEH2B, PWWP2B, VILL, IL12RB2, MBOAT7, FIGNL1, TMX3, CFAP54, OMG, NRP1, CORT, NFKBIL1, CIMAP1D, ANAPC5, KCNJ2, NUDT6, RGS16, MOG, CDK1, TBC1D8B, PIEZO1,
SGCB, CCR10, ATAD3C, HIP1R, AMBRA1, ZNF688, GTF2E2, RFX8, ERCC2, IKZF3, IQCJ, NAAA, FKBP7, TYMP, C16orf96, GSG1L, PDE2A, APBB1, M1AP, KCNS1, C19orf47, POPDC3, PANX2, HK1, CCPG1,
EHD2, LGR5, LNX1, ANKRD44, KCND3, DENND11, H1-3, ASPG, SIRT2, WDR45, ZSWIM4, MRAP2, ARL4D, PDP1, ASB8, CENPM, ASXL3, MATN3, DDX20, AADACL3, GNB3, BATF3, TTPAL, GPR27, ACSF2,
HS3ST1, ZNF764, GPAT3, CANT1, AMOTL2, SGCD, KREMEN2, WFDC13, MFSD1, ANO9, TIGD3, STARD8, CLSTN3, SPTLC3, SULT6B1, RGPD6, CHCT1, G6PD, ARMH1, ASCC3, BTN1A1, TMEM266, ADRA2B, AKR1B15, CPXM2,
UQCRHL, DGKQ, OLFML2B, ERICH5, MYO9B, SPDYA, UNC79, H2AC4, CTHRC1, DZIP1L, NPIPB12, LHFPL6, CLEC2D, OTUD1, BRME1, FMNL1, SPACDR, EPHB4, MGARP, PNMA3, TMEM126A, SEMA6C, AVPI1, NRIP3, PLAAT5,
ZDHHC19, WFDC10B, TRIM32, ANGPTL2, SEMA4A, SUSD3, NBPF26, PPARGC1A, ZNF227, F13A1, NLRP10, ZNF114, HGF, LFNG, GP6, PTGES, EAF2, MYT1, PEX16, P2RY1, SCUBE2, GPRIN3, TSPAN7, SLC26A7, SPMIP5,
L3HYPDH, BPIFC, ZNF337, POMT2, MEOX2, FRMD1, FLRT2, CAMTA1, ALDH1A3, PRKACB, KIRREL2, INSYN2B, PTK2, ADAM28, TRIM60, SRRM1, DCDC2C, FAM234B, HCFC2, SLC19A3, HSPA1B, STEEP1, NNAT, LMTK1, LMLN,
LGALS3BP, MATN2, FGF1, NAGK, IL21R, H3C4, SLC4A5, IL11, CRY2, HMGCL, TIGD6, CXCR2, CACFD1, MAP3K10, LENG1, YJU2B, ZNF205, MALRD1, BAIAP2L2, SLC28A1, HMSD, CLIC5, FOSL1, DNAH1, UBXN4,
PURA, ANXA3, CLIC6, ACP5, HERPUD1, TMEM106B, LIN37, RASL11B, ORAI3, HAMP, CROT, SNAI3, POLH, JAKMIP1, S1PR1, SELENBP1, CBFB, NUP62CL, RNF19B, BGLAP, PLEKHA6, CANX, TRDN, PCGF1, UPK3B,
MRPL23, PLPPR2, SLC27A6, MUC12, HOMER2, SLC9A1, C2orf76, NFILZ, GALNTL6, SH2D6, FAM110C, B3GNT9, CPTP
